Chlorhexidine (diacetate)_AsPC-1
Homo sapiens, Harmonizome dataset Tahoe Therapeutics Tahoe 100M Perturbation Atlas

Chlorhexidine (diacetate) perturbation in AsPC-1 cell line (Tahoe Therapeutics)

Set type: drug perturbation
Association: gene-drug perturbation associations by differential expression of gene following drug perturbation
Measurement: gene expression by RNA-seq

Increased expression (100):
- LAMB3 (laminin subunit beta 3)
- LMTK2 (lemur tail kinase 2)
- TXNRD1 (thioredoxin reductase 1)
- AKAP12 (A-kinase anchoring protein 12)
- SMURF1 (SMAD specific E3 ubiquitin protein ligase 1)
- SMAD3 (SMAD family member 3)
- PSD3 (pleckstrin and Sec7 domain containing 3)
- CAB39 (calcium binding protein 39)
- EFNA5 (ephrin A5)
- DOCK5 (dedicator of cytokinesis 5)
- GLS2 (glutaminase 2)
- SPTBN1 (spectrin beta, non-erythrocytic 1)
- SLC20A1 (solute carrier family 20 member 1)
- CD59 (CD59 molecule (CD59 blood group))
- EGFR (epidermal growth factor receptor)
- TSC22D2 (TSC22 domain family member 2)
- PLEC (plectin)
- AKAP13 (A-kinase anchoring protein 13)
- DST (dystonin)
- PTK2 (protein tyrosine kinase 2)
- RPS12 (ribosomal protein S12)
- B4GALT5 (beta-1,4-galactosyltransferase 5)
- PLAUR (plasminogen activator, urokinase receptor)
- FGD4 (FYVE, RhoGEF and PH domain containing 4)
- EPS8 (EGFR pathway substrate 8, signaling adaptor)
- NEK7 (NIMA related kinase 7)
- ITGB1 (integrin subunit beta 1)
- KCNK1 (potassium two pore domain channel subfamily K member 1)
- SLTM (SAFB like transcription modulator)
- HNRNPA1 (heterogeneous nuclear ribonucleoprotein A1)
- FOXO3 (forkhead box O3)
- PTPRR (protein tyrosine phosphatase receptor type R)
- EEF1A1 (eukaryotic translation elongation factor 1 alpha 1)
- ANXA11 (annexin A11)
- MYH9 (myosin heavy chain 9)
- RTN4 (reticulon 4)
- CEACAM1 (CEA cell adhesion molecule 1)
- FLNB (filamin B)
- TRRAP (transformation/transcription domain associated protein)
- MPRIP (myosin phosphatase Rho interacting protein)
- PUM2 (pumilio RNA binding family member 2)
- CORO1C (coronin 1C)
- HMGA1 (high mobility group AT-hook 1)
- PSME4 (proteasome activator subunit 4)
- RPL37A (ribosomal protein L37a)
- BCAR3 (BCAR3 adaptor protein, NSP family member)
- WWC1 (WW and C2 domain containing 1)
- B2M (beta-2-microglobulin)
- PABPC1 (poly(A) binding protein cytoplasmic 1)
- ANKRD10 (ankyrin repeat domain 10)
- HNRNPU (heterogeneous nuclear ribonucleoprotein U)
- NOS1AP (nitric oxide synthase 1 adaptor protein)
- ARHGAP42 (Rho GTPase activating protein 42)
- NCOR2 (nuclear receptor corepressor 2)
- PTPRN2 (protein tyrosine phosphatase receptor type N2)
- LAMA4 (laminin subunit alpha 4)
- PRSS3 (serine protease 3)
- DDX60L (DExD/H-box 60 like)
- RPS2 (ribosomal protein S2)
- GPRC5A (G protein-coupled receptor class C group 5 member A)
- EPHA2 (EPH receptor A2)
- CYP3A5 (cytochrome P450 family 3 subfamily A member 5)
- ASAP1 (ArfGAP with SH3 domain, ankyrin repeat and PH domain 1)
- ARHGAP26 (Rho GTPase activating protein 26)
- USP12 (ubiquitin specific peptidase 12)
- LPP (LIM domain containing preferred translocation partner in lipoma)
- YTHDC1 (YTH N6-methyladenosine RNA binding protein C1)
- CDH17 (cadherin 17)
- RABGEF1 (RAB guanine nucleotide exchange factor 1)
- ERBIN (erbb2 interacting protein)
- FOXO1 (forkhead box O1)
- CTNND1 (catenin delta 1)
- GREB1L (GREB1 like retinoic acid receptor coactivator)
- PROSER2 (proline and serine rich 2)
- RPL23 (ribosomal protein L23)
- ZEB1 (zinc finger E-box binding homeobox 1)
- ITCH (itchy E3 ubiquitin protein ligase)
- SEPTIN9 (septin 9)
- LAMC2 (laminin subunit gamma 2)
- HAPSTR1 (HUWE1 associated protein modifying stress responses)
- OSBP2 (oxysterol binding protein 2)
- HIBADH (3-hydroxyisobutyrate dehydrogenase)
- ZNF292 (zinc finger protein 292)
- AFDN (afadin, adherens junction formation factor)
- NCKAP1 (NCK associated protein 1)
- PCBP2 (poly(rC) binding protein 2)
- PARD3 (par-3 family cell polarity regulator)
- NPAS2 (neuronal PAS domain protein 2)
- IGF2BP2 (insulin like growth factor 2 mRNA binding protein 2)
- SIK3 (SIK family kinase 3)
- AHNAK2 (AHNAK nucleoprotein 2)
- APOL2 (apolipoprotein L2)
- RPL26 (ribosomal protein L26)
- EEF2 (eukaryotic translation elongation factor 2)
- KMT2E (lysine methyltransferase 2E (inactive))
- DIP2C (DIP2 acetate--CoA ligase C (putative))
- EXT1 (exostosin glycosyltransferase 1)
- RPS8 (ribosomal protein S8)
- AMBRA1 (autophagy and beclin 1 regulator 1)
- HSP90AB1 (heat shock protein 90 alpha family class B member 1)

Decreased expression (100):
GAPDH, PTMA, S100A10, POTEF, VIM, NDRG1, HSP90B1, IGFBP3, TXNIP, AHNAK, SLC38A2, DSG2, UBA6, TMSB10, FTH1, EGR1, BZW1, ANXA2, S100A11, PERP, ERO1A, UBC, HSPA5, F3, PHLDA1,
ZFP36L1, FAM107B, ITGA2, ARPC1A, NFAT5, APLP2, S100A6, ERRFI1, PKM, ARPC2, CALM2, RIOK3, ARL6IP1, LDHA, SP100, SDC4, HMGA2, RRBP1, S100A4, HDLBP, COPB1, VDAC1, ARPC1B, GFPT1, ESYT2,
LY6E, BRIP1, PGK1, DHRS9, FAM3C, SEC24A, LMO7, FOS, LOC112694756, CYB5B, ACBD3, GRB10, ENO1, SPDYA, TMEM263, PPDPF, SH3BGRL3, ARF4, IQGAP1, CAP1, ARPC5, RPS23, CSTB, MARCKS, BAIAP2L1,
BMP6, MMP1, IER3, TAF1D, COPA, MORF4L2, DLG1, WASF2, SMNDC1, PAIP2, TUBA1B, YWHAB, KRT19, FOXN2, MARK3, SCD, EIF4A1, TNFRSF6B, MT2A, TMBIM6, CAPZA1, SEC31A, P4HB, GARS1, HDAC9
